AA-46-HS88_10uM
Homo sapiens, Harmonizome dataset NIBR DRUG-seq U2OS MoA Box Gene Expression Profiles

Dose=10uM, Cilostamide, Phosphodiesterase III Inhibitors targeting PDE3A, PDE3B, ENPP3 (Novartis, 2753)

Link: https://pubchem.ncbi.nlm.nih.gov/compound/2753
Set type: drug perturbation
Association: gene-drug perturbation associations by differential expression of gene following drug perturbation
Measurement: gene expression by RNA-seq

Increased expression (8):
LGALS1, PPDPF, UBC, ELOB, RPL18A, GAPDH, COX4I1, RHOG

Decreased expression (1):
- TTPAL (alpha tocopherol transfer protein like)
